Organism: Homo sapiens
Source: BioGRID ORCS
Library: Avana (CRISPRn, knockout, Cas9)
Format: Pool, negative selection
Genes scored: 17670
Analysis: CERES
Hit criterion: Score.2 (FDR) < 0.05
Study: Meyers RM (2017), PMID 29083409

Hits (1244):
SMU1, PSMA6, RAN, PSMA3, HNRNPK, POLR3A, ETF1, POLR2A, PSMB3, PSMA1, SF3A1, BCL2L1, COPA, YRDC, UBL5, XAB2, COPG1, AARS1, COPB2, VCP, SNRPD1, VPS25, EIF2S1, SNRPA1, ISY1,
ATP6V1B2, SRP54, SNRNP200, HMGCS1, PSMD7, SF3B3, COPB1, PHF5A, ATP6V0C, RNGTT, POLR2L, SRSF3, SNRPF, PRPF8, YJU2, PSMA5, SF1, EEF2, SNU13, CFLAR, PSMA2, ALG11, PUF60, PSMB4, DHX8,
HNRNPC, CHMP2A, RRM2, TARS1, SNW1, CHMP5, SARS1, SFPQ, INTS11, CHMP6, NUDT21, WEE1, PSMD14, ISCU, UBC, PCBP2, EIF5, RRM1, XPO1, POLE2, POLR2E, SF3B5, SF3B4, CRNKL1, CHMP3,
ATP6V1A, SUPT6H, CIAO3, PRPF31, GINS2, CWC22, SRSF2, PSMC3, ESS2, RBM8A, POLR3B, ARCN1, SNRPE, HSPA5, SDE2, LTO1, PCNA, NAPA, NFS1, EIF4A3, SF3B1, USP8, PTPN23, SCFD1, SUPT5H,
PSMA4, SS18L2, SNRPB, U2AF2, ZNF830, UBAP1, CDC45, RBM39, IK, PSMD11, PSMD6, SUPT16H, NUP93, ECD, ATP1A1, POLR3K, POLR2C, ANKLE2, PSMA7, TRAPPC8, DDX41, RBM22, TBC1D3C, POLR2J, COPE,
PSMC6, TUT1, UXS1, PRPF6, DDB1, DBR1, RPL12, SNRPD2, MVK, PSMD4, NUTF2, POLR2B, SPC24, TOP1, BRF2, POLR2I, UFD1, KPNB1, DONSON, SBNO1, EIF3A, TFIP11, PSMB2, MAT2A, CNOT3,
SF3A2, RPL9, COPZ1, RBM14, INTS9, VPS28, SNRPG, SEC13, SMG6, RPL37, PABPN1, ANAPC11, RPL23, CRKL, CDC20, CDC16, RPL18, PRELID1, HSPA9, SLU7, SRSF7, YPEL5, SMG1, U2AF1, RPL4,
NEDD8, GPN1, PSMD1, WDR82, PSMD3, GTF2B, UBR4, SLC39A10, SNRPD3, TRAPPC11, DNAJC17, SLC7A6OS, PPIL2, BUD31, POLR1C, RPL8, RNPC3, CIAPIN1, RPL10A, CDC27, MTBP, GOSR2, MAK16, CKAP5, SAP30BP,
CTDP1, KIF11, CHAF1B, NXF1, TRAPPC1, SLC39A7, BRF1, ATP6V1G1, CLTC, RSL24D1, CHERP, RPS29, DTYMK, POLR3F, TUBGCP2, RPA1, KAT8, FARSB, TXNL4A, SF3B2, ATP6V0B, CSE1L, GRB2, RPL27, ITGAV,
SF3A3, CDT1, POLR3E, RAD21, ELOB, ABCE1, RPS11, NUF2, WDR43, POLE, RPAP1, PCF11, PRPF19, YARS1, NIP7, DTL, ANAPC2, PPP1R2, DYNC1H1, RPL32, PAFAH1B1, QARS1, GINS1, EIF2B3, LSM2,
ST20-MTHFS, RPS20, AQR, RPL7, PSMC1, YKT6, EIF3CL, DAD1, EEF1A1, FERMT2, RPS6, SNRNP70, PLK1, POLR2K, NSF, NUS1, RBM17, SEC61A1, PPP1R10, VIRMA, TRAPPC3, MASTL, GINS3, RBM25, ZPR1,
POLR3H, STX5, RACK1, GBF1, PSMD2, KANSL3, FADD, RPL3, RPL14, SUGP1, HAUS1, CACTIN, CHAF1A, OSGEP, CCT3, RPL19, ZNF207, POLR2D, CHEK1, CDC7, PI4KA, UPF1, PRKRA, TRAPPC4, POLD3,
RUVBL1, TICRR, CDC42, GTF2E2, NUP133, ATP6V1F, NEDD1, CRCP, FAU, KARS1, BUB3, TUBB, SEC16A, PSMC5, RPS9, RPL7A, MDM2, PRPF38A, TLN1, CHD4, NARS1, PSMD13, RPL5, CDC23, RAB7A,
MTOR, ERH, UTP15, HMGCR, WBP11, WARS1, CDC123, GSPT1, AHCTF1, POLR1A, CCT4, SMC2, CFAP298, NCBP2, FMC1-LUC7L2, XRCC6, CENPW, NDC80, TRNT1, TOP2A, SSU72, MCM3AP, SRSF1, SAP18, GPN3,
NIFK, EIF3G, GPX4, TSG101, SART1, COG3, POLA2, USPL1, SMG5, ACTL6A, RPL37A, MED11, UBTF, POLR3D, SPC25, CENPN, PTK2, VPS13D, RPS3A, TBC1D3H, NUP98, CCDC174, KIN, SBDS, NOP58,
HAUS5, EFTUD2, RPL35, COPS3, ZNHIT2, UBE2N, RPS15A, ATP6V1E1, CTCF, PPWD1, TIMELESS, NCAPG, AURKB, SEPHS2, CDCA8, SRCAP, PSMD12, HNRNPM, SGO1, PRIM1, NOP56, PMPCA, RBBP6, DDX42, CDC6,
SNAPC1, AURKA, ZNF638, XRN2, RAE1, DDX56, INTS4, POLR2F, SSRP1, RPS16, RPS8, ALDOA, UBE2L3, AKIRIN2, FCF1, PELP1, RPL27A, DHX38, RPL24, ANAPC4, RUVBL2, POLR1B, MCM2, CDC73, NRDE2,
CDC37, RPN1, CCND1, HAUS4, DDX54, LSM7, MED30, U2SURP, CDC5L, ZC3H18, HEATR1, HINFP, GINS4, NACA, CDCA5, TMED2, RPL23A, EIF2B2, EIF3I, CCNK, CCNA2, HNRNPU, PCBP1, H3C15, TAF6,
LYRM4, MFAP1, STX18, CDK1, MED26, ORC6, PSMB1, LUC7L3, RNPS1, CARS1, NUP85, DDX49, DYNLRB1, RPL13, SKA3, RNF31, TPX2, BIRC5, RPL36, LRR1, SMC3, PMF1, NVL, RPS17, HSPE1,
WDR75, UTP4, PPP4C, RPS3, NPAT, SNAPC2, ANAPC1, EIF2B4, HAUS6, PDCD11, CHMP4B, CLNS1A, MTREX, COPS6, NUP205, EIF4A1, GNL2, RRN3, RABGGTA, MED8, HNRNPH1, CDK9, CENPT, DUT, RPL31,
DDX47, SRBD1, SPOUT1, RPS2, MCM5, EIF3D, ATP6V1D, NSA2, SNRNP27, EIF3E, POLD1, ZMAT2, EWSR1, SART3, DHX37, RPAIN, COPS8, RGPD6, SRP72, PRMT1, TAF5, EIF2S2, KRI1, TAF1C, TBCC,
KIF18A, SNRPC, HGS, WDR70, RPS24, RPS19, WDR55, VARS1, RPS27A, WDR5, NUP214, TMED7, HAPSTR1, RPS28, USP7, DHX15, DDX19A, ARGFX, RPL11, YY1, SON, CENPK, URB1, SMN2, UNC50,
RRP12, EXOSC6, HAUS3, KCMF1, ELP6, PSMC2, INTS3, GTF3A, UBA2, TINF2, BUD23, NUP62, FAM133B, RPL15, PREB, USP36, PAF1, SLC7A5, ARIH1, SNAP23, COPS5, RFC3, ELL, THOC1, KANSL1,
WDR12, MCM7, EIF3B, ESPL1, PPAN, SMC4, RPSA, RPS13, NUDC, NCBP1, TNPO3, ARL2, HDAC3, SNIP1, NFYB, PPP1R8, FBL, GPN2, TFDP1, SETD1A, RPS15, RSL1D1, DHDDS, ATP6V1H, OR4F4,
TAF7, COPS4, GTF2A1, COG4, ZNFX1, SNRNP35, UTP20, NLE1, TRMT112, NFYC, WDR74, CCT2, MED4, METTL16, STAMBP, GTF2E1, CLP1, RPL17, RPP21, RPLP0, NDOR1, BRD4, RPL6, DMAP1, BUB1B,
TSEN54, TICAM2, NCOA5, RPL38, ICE1, KNL1, GUK1, GMPPB, PSMD8, WDR25, NOC3L, KDM2A, NCAPH2, FBXO7, DDX55, LONP1, RNF4, CPSF1, GAPDH, EBNA1BP2, LSM3, VPS41, RPL18A, NUP58, RPL26,
PDRG1, TRAPPC5, NOP10, HSPD1, PFDN2, DDX10, ATF4, MED6, SRRM1, CPSF2, PNN, TOMM22, MYC, NAA15, RBM42, DSN1, ANKRD20A2P, CDC40, TANGO6, SNRNP25, TAF8, EP400, ATP6V1C1, POLR2G, SOD1,
BAP1, ELP3, ZBTB35, SF3B6, EIF1, TCP1, CAPZB, RPL34, UPF2, ATP2A2, NOP2, SYF2, NUP43, BMS1, LSM4, RTF1, YARS2, TOP3A, BANP, BORA, GTF2F2, SEM1, PPP2CA, RACGAP1, PDAP1,
TOMM40, H2BC13, SRSF11, TOPBP1, FIP1L1, THAP1, GTPBP4, RANBP2, SENP6, ZC3H13, RPS18, NUP160, COX17, INCENP, TIPIN, GPS1, YTHDC1, ELAC2, CEBPZ, H2BC11, PRPF38B, NUP88, ILF3, PRPF4, KIF23,
RAC1, MIS18BP1, PRC1, ZSCAN20, PPP1R11, SRP68, TARDBP, NRF1, UBE2I, RPA2, CTR9, ELP5, NAA50, RMP64, PHB1, GRPEL1, PGD, MMS22L, NOL6, WDR26, PPIE, RPLP2, RFC2, PWP2, TUBGCP3,
IPO7, GEMIN5, DHX16, BYSL, TUBG1, DYNC1I2, AQP7, DDX19B, TSR1, BCAR1, DDX11, ZMAT5, CCT5, MRTO4, PRRC2A, MDN1, NOP16, NCAPD3, IPO11, BDP1, COPS2, LSM6, DDX24, CDK7, ZNF492,
ESF1, CSTF3, MRPL21, PLA2G10, TTC1, EIF2B1, OR4K1, CIAO2B, CDK11A, CDK2, SNF8, RPS12, SUPV3L1, ZC3H8, FOXD4, EIF2B5, POLR3C, SUMO2, USP5, MAD2L2, MIS18A, NOC4L, NOL10, PRPF3, RPP40,
PKMYT1, PES1, SYMPK, SACM1L, POP5, WDR7, MED22, CIAO1, SNAPC3, FAM32A, CLSPN, CENATAC, PSAT1, RPL36AL, IARS1, RPTOR, VPS18, DDX18, POLR2H, ATP5MF, MARS1, MOCS3, OLFML3, PSMC4, DDX23,
INTS5, RPN2, RPS14, COG2, BRAT1, NPLOC4, TMA16, MYH9, DIRAS3, PFDN6, IMP4, ZNF253, DNAJC9, NCAPG2, HARS1, DCTN5, SKP2, PPP6C, NDUFS5, ITGB5, RBM19, PPP1R12A, FBXO5, PRPF18, WDR18,
NUCLEOLIN, STON1-GTF2A1L, UBE2H, HNRNPL, RPA3, RPE, KAT5, CHTF8, PHAX, MPHOSPH10, H3-3A, TPR, CENPH, SAE1, PPP1R15B, DDX27, TTI1, EIF1AD, PABPC1, H2BC6, WDHD1, TBL3, RABGGTB, CCNB1, YAE1,
ACTR6, RCC1, NAT10, EIF4G2, HECTD1, CBLN1, CHMP7, TRAPPC2L, RABL2A, RBM28, THOC7, UTP3, UQCRH, DDX51, DNAJC8, IPO13, RPAP2, PPIL4, EPS8L3, NOL9, RBAK-RBAKDN, SNAPC5, CPSF4, SPDL1, INTS1,
BANF1, ACTR8, BRIX1, RRS1, SMNDC1, NUP35, EEF1B2, PPP2R1A, ALG14, ADAM30, CHI3L2, POLR1E, TTK, RPS25, CFDP1, NCAPH, ELOC, SDHD, TONSL, ARMC7, EXOSC3, PCID2, MRPS21, TRIAP1, NCAPD2,
RPL7L1, FOXD4L6, NOP14, WAC, DPH3, KRTAP5-7, BCLAF1, SDAD1, WNK1, TIMM23, C6orf15, EXOSC4, PDCD2, HIRA, CSTF1, EIF3M, RBM48, KRTAP4-2, VPS51, OTOP1, EAF1, PAXBP1, AHCY, RPS23, YJU2B,
EXOSC10, RAB10, MAP2K7, NUP54, ALG2, CPSF6, RPAP3, ACTR2, ASNS, SUPT4H1, PSD4, MED17, PPP4R2, RANGAP1, SPRTN, ZNG1C, ACTR10, RPF2, CSNK2B, GTF2A2, DNM2, TXN, NOL8, PMPCB, IARS2,
GSTT2B, RPP14, INTS7, LCE1C, RRP15, RTF2, ANAPC15, ANAPC13, MGAT1, SMARCB1, MED9, RPS19BP1, SRP14, ZNF559, SYS1, EXOSC2, GGNBP2, SEC23IP, MIS12, PSMB5, NOP9, NUBP1, KCNA10, SEH1L, OSTC,
PTPA, TRRAP, NOC2L, MED7, CMTR1, DCAF4, CCNB1IP1, IMP3, GTF3C1, SKP1, RSRC2, VPS72, TCOF1, EIF4B, GOLGA8K, LARS1, BARD1, MMS19, STAT5A, FGF10, POLD2, FAM86B1, SEPTIN14, PSMB7, PAK1IP1,
CDKL2, BOP1, THOC5, UFM1, SIGLEC14, CENPE, OR7A17, DCTN6, MEPCE, PAM16, SEC61G, ELOF1, NUP153, PLRG1, POLR1F, CNOT1, NSMCE3, THOC3, ADRM1, ZNG1B, RPS7, PPP1R7, ICE2, LINC03124, TUBA1C,
EXOSC8, TUBB8, HYOU1, TERF2, PSMB6, LIPM, TAMM41, DHX33, GNL3, NAPG, TRAIP, ZNHIT3, ELMO2, USP39, CHCHD1, NFRKB, TIE1, PTPN1, AIRIM, TFRC, TBCB, TIMM10, UTP11, DNAJA1, RAPGEF1,
MTRNR2L8, MFN2, AARS2, DARS1, TUBGCP6, PPCS, RAD17, ACOT12, NPM1, TNS3, NOL12, MAGOH, TSHB, EFL1, KLF7, DDX46, WTAP, SNRPB2, RPLP1, ZNF468, ATRIP, CALN1, WDR3, NUP107, NPIPA1,
DNMT1, POP1, C1QTNF4, TTC27, INTS15, RRP9, PARS2, CRIPTO, PRELID3B, ANAPC5, WDR33, PHAF1, CCDC30, HNRNPCL1, TUBGCP5, PIP5K1A, YEATS2, NCKAP1, RB1CC1, LPA, ALYREF, POMP, GET3, NDUFB3, BTF3L4,
TIMM44, MTPAP, EIF4E, URI1, IFITM3, PRPF40A, REEP1, ADAR, NMD3, SNAP29, MZT1, NOTO, ECT2, DHX9, CPNE6, TGS1, ITGB3, CNOT2, KRABD5, CWF19L2, MTRNR2L1, SRP19, ILK, APC, ISG20L2,
WSCD2, IL12RB2, MRPL35, SLC35G6, SDHAF2, PYROXD1, SLC22A17, MRPL4, SPDYE2, FBLIM1, TUBB4A, TFG, RRP7A, PGAM1, TPT1, TUBGCP4, PALM3, USP37, NELFB, KCND3, DPAGT1, PKM, INS, RBMXL1, CD101,
VPS35, SLC35G3, RPL17-C18orf32, HMGA1, ATR, FRG2, ELOA3BP, TPRKB, UBE2D3, TBC1D3B, INTS14, ACIN1, MNAT1, PPA1, SKIC8, TMED10, ZBTB17, SDC1, RASL10A, INTS2, UBQLN4, OGFOD1, EXOSC5, YBX1, MRPL45,
RNF40, GZMH, NOP53, LST1, MCM4, PCDHGA7, TACC3, RFT1, BCAS3, POTEG, GJA3, TXNL4B, PRSS50, AMD1, VCPIP1, NOLC1, DCTN2, CPSF3, OR2T33, CNIH4, ARHGEF7, ZMYND12, CHCHD4, ZAP70, KANSL2,
TOX4, TREML2, CD5, GTF2F1, SRRT, INO80, FUBP1, TARS2, SH3GL3, OR11H1, SHQ1, CS, H2BC14, COG1, AATF, SYVN1, ATP5F1E, CYCS, GEMIN7

Screen: Cell-essential genes in TUHR10TKB
To identify gene hits at an FDR < 0.05, ORCS estimated FDRs for the CERES Avana dataset using customized gold-standard positive and negative sets of genes. The custom positive set included genes essential in at least 90% of cell lines in both the CERES Avana dataset (PMID:29083409) and the 10 lines included in Bertomeu et al. (PMID:29038160). The custom negative set included genes essential in zero cell lines from one of the two datasets and in <=10% of the other dataset.
Cells: TUHR10TKB (Renal Cell Carcinoma Cell Line)
Setup: Timecourse, 21 Days
Phenotype: cell proliferation
